digitoxigenin
Homo sapiens, Harmonizome dataset LINCS L1000 CMAP Chemical Perturbation Consensus Signatures

A 5beta-cardenolide having hydroxy substituents at the 3beta- and 14beta-positions. (Chemical Entities of Biological Interest Ontology, CHEBI_42219)

Set type: small molecule perturbation
Association: gene-small molecule associations by differential expression of gene following small molecule perturbation
Measurement: gene expression by L1000 assay

Increased expression (18):
- GADD45B (growth arrest and DNA damage inducible beta)
- TIPARP (TCDD inducible poly(ADP-ribose) polymerase)
- NUP58 (nucleoporin 58)
- GMEB1 (glucocorticoid modulatory element binding protein 1)
- CCNA2 (cyclin A2)
- ZMYM5 (zinc finger MYM-type containing 5)
- FOS (Fos proto-oncogene, AP-1 transcription factor subunit)
- NFKBIA (NFKB inhibitor alpha)
- ATF3 (activating transcription factor 3)
- LRIG2 (leucine rich repeats and immunoglobulin like domains 2)
- GABPB1 (GA binding protein transcription factor subunit beta 1)
- AFF4 (ALF transcription elongation factor 4)
- MCM2 (minichromosome maintenance complex component 2)
- EGR1 (early growth response 1)
- ABL2 (ABL proto-oncogene 2, non-receptor tyrosine kinase)
- ANKHD1 (ankyrin repeat and KH domain containing 1)
- PTBP2 (polypyrimidine tract binding protein 2)
- WDR33 (WD repeat domain 33)

Decreased expression (9):
HSPA8, CBR3, MSRB1, TRMT1L, TMEM187, LDAH, TRAK2, CBR1, TRAPPC12
